Organism: Homo sapiens
Source: Enrichr library LINCS L1000 Chem Pert
Set type: genes differentially expressed after treatment with a drug or compound
Resource: https://clue.io/

Up-regulated or higher (31):
- ACAA2 (acetyl-CoA acyltransferase 2)
- IGHD (immunoglobulin heavy constant delta)
- HBP1 (HMG-box transcription factor 1)
- CLEC2B (C-type lectin domain family 2 member B)
- SRGN (serglycin)
- CPA3 (carboxypeptidase A3)
- EMP1 (epithelial membrane protein 1)
- DLK1 (delta like non-canonical Notch ligand 1)
- TSC22D3 (TSC22 domain family member 3)
- KLHL21 (kelch like family member 21)
- FOLR1 (folate receptor alpha)
- SLC1A4 (solute carrier family 1 member 4)
- NR3C1 (nuclear receptor subfamily 3 group C member 1)
- SLC35F2 (solute carrier family 35 member F2)
- BMP6 (bone morphogenetic protein 6)
- ANXA1 (annexin A1)
- TFPI (tissue factor pathway inhibitor)
- FGFR3 (fibroblast growth factor receptor 3)
- PAPSS2 (3'-phosphoadenosine 5'-phosphosulfate synthase 2)
- MEF2C (myocyte enhancer factor 2C)
- GPX4 (glutathione peroxidase 4)
- H2AC6 (H2A clustered histone 6)
- PDCD4 (programmed cell death 4)
- SOX4 (SRY-box transcription factor 4)
- RPL37A (ribosomal protein L37a)
- SATB1 (SATB homeobox 1)
- IGHM (immunoglobulin heavy constant mu)
- MFAP2 (microfibril associated protein 2)
- LYZ (lysozyme)
- STUB1 (STIP1 homology and U-box containing protein 1)
- ALCAM (activated leukocyte cell adhesion molecule)

Down-regulated or lower (48):
- UTP3 (UTP3 small subunit processome component)
- RRS1 (regulator of ribosome synthesis 1)
- MEIS1 (Meis homeobox 1)
- SRSF7 (serine and arginine rich splicing factor 7)
- TF (transferrin)
- DNAJA1 (DnaJ heat shock protein family (Hsp40) member A1)
- KRT18 (keratin 18)
- HMGCS1 (3-hydroxy-3-methylglutaryl-CoA synthase 1)
- LAPTM4B (lysosomal protein transmembrane 4 beta)
- BEX3 (brain expressed X-linked 3)
- NOP56 (NOP56 ribonucleoprotein)
- HSPA1A (heat shock protein family A (Hsp70) member 1A)
- CCL20 (C-C motif chemokine ligand 20)
- TSPAN8 (tetraspanin 8)
- BAG2 (BAG cochaperone 2)
- ODC1 (ornithine decarboxylase 1)
- RANBP1 (RAN binding protein 1)
- NXT1 (nuclear transport factor 2 like export factor 1)
- CNN3 (calponin 3)
- CP (ceruloplasmin)
- ISG20L2 (interferon stimulated exonuclease gene 20 like 2)
- AMD1 (adenosylmethionine decarboxylase 1)
- SELENBP1 (selenium binding protein 1)
- LTF (lactotransferrin)
- NKX3-1 (NK3 homeobox 1)
- PHLDA2 (pleckstrin homology like domain family A member 2)
- CDC25A (cell division cycle 25A)
- PLK2 (polo like kinase 2)
- SACS (sacsin molecular chaperone)
- FASTKD5 (FASTK mitochondrial RNA regulator 5)
- CHORDC1 (cysteine and histidine rich domain containing 1)
- ESF1 (ESF1 nucleolar pre-rRNA processing protein)
- TAGLN (transgelin)
- GUCY1A1 (guanylate cyclase 1 soluble subunit alpha 1)
- CSTA (cystatin A)
- NUP62 (nucleoporin 62)
- JUN (Jun proto-oncogene, AP-1 transcription factor subunit)
- MEIS2 (Meis homeobox 2)
- FEN1 (flap structure-specific endonuclease 1)
- CTSH (cathepsin H)
- SERPINB2 (serpin family B member 2)
- SFN (stratifin)
- MSMB (microseminoprotein beta)
- PLCB1 (phospholipase C beta 1)
- WFDC2 (WAP four-disulfide core domain 2)
- PCP4 (Purkinje cell protein 4)
- PCNA (proliferating cell nuclear antigen)
- EREG (epiregulin)

Gene set: LJP005 MCF10A 3H-NVP-BEZ235-0.12
